Set: LJP006 HA1E 24H-GSK-1059615-3.33
Species: Homo sapiens
Database: Enrichr library LINCS L1000 Chem Pert
Set type: genes differentially expressed after treatment with a drug or compound
Resource: https://clue.io/

Up-regulated or higher (50):
- DCN (decorin)
- HOXD1 (homeobox D1)
- ADCY1 (adenylate cyclase 1)
- H2BC8 (H2B clustered histone 8)
- SERPINF1 (serpin family F member 1)
- CCP110 (centriolar coiled-coil protein 110)
- CDC50B (cell division cycle 50 P4-ATPase accessory subunit B)
- RPS6KA2 (ribosomal protein S6 kinase A2)
- LOC100272216
- STK10 (serine/threonine kinase 10)
- COL3A1 (collagen type III alpha 1 chain)
- PROM1 (prominin 1)
- SFTPA2 (surfactant protein A2)
- DEPP1 (DEPP autophagy regulator 1)
- GRIA2 (glutamate ionotropic receptor AMPA type subunit 2)
- LAMA4 (laminin subunit alpha 4)
- AGR2 (anterior gradient 2, protein disulphide isomerase family member)
- DUSP6 (dual specificity phosphatase 6)
- HOOK2 (hook microtubule tethering protein 2)
- MMP9 (matrix metallopeptidase 9)
- CLEC2B (C-type lectin domain family 2 member B)
- LINC00342 (long independently transcribed non-coding RNA 342)
- GRAMD1C (GRAM domain containing 1C)
- DSP (desmoplakin)
- SLC34A2 (solute carrier family 34 member 2)
- FOXO4 (forkhead box O4)
- HBB (hemoglobin subunit beta)
- GAB2 (GRB2 associated binding protein 2)
- PLSCR4 (phospholipid scramblase 4)
- CPT1A (carnitine palmitoyltransferase 1A)
- COL5A2 (collagen type V alpha 2 chain)
- ACTA2 (actin alpha 2, smooth muscle)
- SYNE2 (spectrin repeat containing nuclear envelope protein 2)
- HSD17B2 (hydroxysteroid 17-beta dehydrogenase 2)
- GSN (gelsolin)
- C4BPA (complement component 4 binding protein alpha)
- MFAP2 (microfibril associated protein 2)
- HSD17B11 (hydroxysteroid 17-beta dehydrogenase 11)
- ATP9A (ATPase phospholipid transporting 9A)
- SOX4 (SRY-box transcription factor 4)
- HES1 (hes family bHLH transcription factor 1)
- ITGBL1 (integrin subunit beta like 1)
- MEG3 (maternally expressed 3)
- FAXDC2 (fatty acid hydroxylase domain containing 2)
- CHI3L1 (chitinase 3 like 1)
- TXNIP (thioredoxin interacting protein)
- CD44 (CD44 molecule (IN blood group))
- PLXND1 (plexin D1)
- CD55 (CD55 molecule (Cromer blood group))
- JUP (junction plakoglobin)

Down-regulated or lower (66):
ACSL3 ADH5 AK4 AMD1 AQP3 ATP1B1 BAG2 BNIP3 CA12 CCDC86 CCL2 CDH2 CKAP4 CPVL CREB1 CRYAB CXCL1 CYCS CYP51A1 DDIT4 DES DHCR24 DHCR7 DLD EIF5A
FABP1 FAM162A GLIPR1 HMGCS1 HSPB8 ICAM1 IDI1 IGFBP3 INSIG1 ITGA6 LAPTM4B LDLR LEF1 LMO4 MARS1 MSMO1 NRIP1 OAT ODC1 P4HA1 P4HA2 PAX8 PDIA6 PGK1 PGM1
PTGDS QPRT RCAN1 RFK RPL26L1 SCARB1 SCD SFRP1 SLC7A5 SOD2 SORD SRPRB SSR1 TGFBR2 TNFAIP3 TXNDC9
